Organism: Homo sapiens
Source: Enrichr library LINCS L1000 Chem Pert Consensus Sigs
Set type: genes differentially expressed after treatment with a drug or compound
Resource: https://maayanlab.cloud/sigcom-lincs/#/Download

Up-regulated or higher (232):
FTH1, HSPA13, SLC3A2, GATM, PCK2, LRPPRC, TPM1, RAB31, RRAGD, EGR2, NUPR1, RNF187, MOCOS, XBP1, CCN1, AKR1C1, DUS1L, COL3A1, SLC7A1, SLC16A1, GOT1, PMAIP1, DYNC1H1, POU2AF1, HSPA9,
PSPH, TCIM, PLAAT3, ATF5, TAF1D, TIMM9, CCND1, GDF15, CXCL5, LAGE3, GAB2, AK4, RGS4, CHPT1, ACTA2, COBLL1, SLC1A4, NPTX2, EIF4EBP1, CCDC59, TRIB3, CHAC1, PYCR1, TPD52L1, TNFAIP6,
VEGFA, TCEA1, HOXC10, NFIL3, CCNB1IP1, RPL36, CXCL1, TXNRD1, ALDH2, KLF6, TAGLN, FOXC1, PSAT1, SULF1, HBB, PHGDH, CCN2, ARAP2, SERPINE1, STT3A, MMP3, CBS, GATA6, CEBPG, PDZD8,
DKK1, SLCO1B3, GNPDA1, VCAM1, MTHFD2, DDIT4, IRS2, SQSTM1, PPP1R15A, SEL1L3, CTH, AMOTL2, INHBE, ASS1, DDX21, GCLM, DENR, SLC4A4, CYTIP, CBFB, NR3C1, IFRD1, POSTN, AIMP2, TMEM268,
CYP1A1, GLUL, IRAK1, ACTG2, AMDHD2, UPP1, TWIST1, HTATIP2, RPL10, SLC7A5, ENPP2, LARP6, SPP1, XK, CSRP1, MCOLN1, FAM50A, CYP1B1, AKR1C3, PFKP, HOXC6, CXCL8, MICAL2, IFI27, VLDLR,
GREM1, SLC7A11, MED13L, GATAD1, TMEM267, CXCL6, PRR16, DNAJC12, FGF2, ECPAS, IFRD2, RAD23B, SPATS2L, UGCG, STK39, B4GALT4, DXO, CPT1A, AVEN, SPATA20, MS4A4A, ADO, IGFBP3, CCL4, FLNA,
EIF5, TRAF5, RCN1, DMAC2L, MAPKAPK3, CEBPB, STC2, COLGALT2, TNC, NETO2, BCAT1, BCL2A1, RNASE1, COL2A1, ACTC1, WSB2, HSPB8, CDH2, NPIPA1, IDO1, NTRK2, UCHL1, NAP1L1, DRAP1, TPM2,
SLC1A5, GZMA, LCN2, DDAH1, BGN, FERMT2, PGLS, MMP12, LONP1, ST13, TCFL5, PDLIM5, NPDC1, ASNS, FEZ2, NUP210, CHMP4A, GPNMB, CA2, ATF4, CH25H, BAG2, AKR1C2, CORO1C, EIF2S2,
SCRG1, ALDH3A1, SPRY2, CFLAR, CAPN2, SETD5, NCK2, ATF3, KCNG1, HSPA1A, FKBP11, LPP, HMOX1, SHMT2, LOX, XPOT, MORC4, PLK2, CRY1, COASY, CNN1, RCAN1, HSPA6, GTPBP2, HMGA1,
DDIT3, PNKP, PLIN2, CYB5R2, MYL9, THBS2, MRPS30

Down-regulated or lower (248):
AAMDC, ABLIM1, ACAT2, ADA2, ADGRG6, ADIPOR2, AHNAK2, ALDOC, ANPEP, APOB, ARMCX1, ASPH, ATP7A, AZGP1, BTBD3, BTG2, BTN3A3, C3, CASP8, CBX7, CCDC28A, CCNB1, CCNG2, CD9, CDC20,
CDC42EP4, CDH1, CEMIP2, CENPE, CES1, CETN2, CILP, CLCA2, CLEC2B, COBL, COL6A1, CORO1A, CPM, CRELD2, CRYBG1, CRYZ, CSF2RB, CTNND1, CTR9, CTSE, CXCR4, CYP27B1, CYP4B1, CYP51A1, DBI,
DHCR24, DHCR7, DHFR, DHRS1, DLK1, DNAJA1, DNAJB6, DPM3, DSP, EBP, EFHC2, EFNA1, EMP2, ERG28, F2R, F2RL1, FABP4, FADS2, FAM114A1, FAM13A, FASTKD5, FBXO3, FCHO1, FDFT1, FDPS,
FEN1, FGFBP1, FHOD3, FKBP1A, FLRT2, FMO5, FOXO4, FUCA1, FXYD3, GALNT11, GLI2, GLRX, GM2A, GMPR, GNAS, GRAMD1C, GRK5, GRN, GSTA4, GUCY1A1, HACD3, HMGB2, HMGB3, HMGCR, HMMR,
HNRNPM, HPGD, ID3, IDI1, IFI16, IFI44, IFT27, IGSF3, IL27RA, INSIG1, IP6K2, JADE2, JPT2, KCNS3, KDM5D, KIF20A, KLHL3, KLK11, KRT14, KRT5, KRT6A, KRT6B, LAMB1, LDLR, LGALS3BP,
LGMN, LIMCH1, LMO2, LPIN1, LSS, LXN, LYPD3, MAGEA3, MAGEA6, MAGED1, MAMLD1, MLLT3, MMD, MMP11, MSMO1, MYCBP, NCAPD2, NDRG1, NLRP2, NME7, NSDHL, NSG1, NT5E, OPN3, PAM,
PBX3, PBXIP1, PCLAF, PCNA, PCYOX1, PCYOX1L, PDGFRL, PDIA6, PEG3, PERP, PI3, PIAS1, PIK3R3, PITPNC1, PKP1, PLCL2, PLEKHM1, PLIN3, PLLP, PLXNC1, POLR2B, PPL, PRAME, PRCP, PRG2,
PRKACA, PRKAR2B, PRKCA, PRKCH, PSMA2, PTCH1, PTTG1, REEP1, RFX5, RIMS3, RNF128, RPS4Y1, RRM2, RTN1, S100A13, S100A7, S100A8, S100A9, SCD, SCNN1A, SCPEP1, SDC1, SELENOP, SERPINA1, SFRP1,
SLC25A14, SLC27A3, SLC2A6, SLC9A6, SLPI, SMARCA1, SMPDL3A, SPARC, SPINK2, SPRR1B, SPTSSA, SQLE, SREBF2, STMN1, TBPL1, TBXA2R, TCAF1, TCN1, TFPI2, TIMP3, TIPARP, TMEM164, TMEM165, TMEM45A, TMEM97,
TMT1A, TNFSF10, TNS3, TP53I3, TRAPPC6A, TRIM29, TSPAN12, TUBB4B, TXNIP, TYRP1, UCP2, USP18, UXS1, VAMP1, VAMP8, VNN1, VTCN1, WFS1, ZFP36L2, ZFPM2, ZNF185, ZNF264, ZNF43

Gene list: SRT-3657
